Set: CPC018 HT29 6H-promazine hydrochloride-10.0
Species: Homo sapiens
Database: Enrichr library LINCS L1000 Chem Pert
Set type: genes differentially expressed after treatment with a drug or compound
Resource: https://clue.io/

Up-regulated or higher (27):
EHMT1 DLGAP4 CA12 XK CLPX CFAP45 CBFA2T2 BATF C2orf68 IL22RA1 DENR KANSL1L FRMPD1 ABL1 NOTCH1 ABR HLF ADH5 DLGAP1 CDC14B NAXD CRISP1 ARHGAP28 DSG2 CHRDL1
EP400 CACYBP

Down-regulated or lower (2):
CIB2 IMPG1
